FGF1
Homo sapiens, Harmonizome dataset LINCS L1000 CMAP CRISPR Knockout Consensus Signatures

fibroblast growth factor 1 (acidic). The protein encoded by this gene is a member of the fibroblast growth factor (FGF) family. FGF family members possess broad mitogenic and cell survival activities, and are involved in a variety of biological processes, including embryonic development, cell growth, morphogenesis, tissue repair, tumor growth and invasion. This protein functions as a modifier of endothelial cell migration and proliferation, as well as an angiogenic factor. It acts as a mitogen for a variety of mesoderm- and neuroectoderm-derived cells in vitro, thus is thought to be involved in organogenesis. Multiple alternatively spliced variants encoding different isoforms have been described. [provided by RefSeq, Jan 2009] (NCBI Entrez Gene Database, 2246)

Link: https://ncbi.nlm.nih.gov/gene/2246
Set type: gene perturbation
Association: gene-gene associations by differential expression of gene A following perturbation of gene B
Measurement: gene expression by L1000 assay

Increased expression (249):
CASP10, ADI1, LPAR6, MEF2C, EIF5A, PROM1, RARRES1, RB1, STEAP1, ELF3, LGALS13, ZNF217, TM4SF1, EFNA1, LUM, TMC5, SLC39A4, CSGALNACT1, AKR1C3, PLAAT4, SCUBE2, HAT1, NID2, E2F2, SRPX,
WWTR1, MALL, AMIGO2, EVI2A, CYBA, DCN, LY75, DNTT, VTCN1, MMP7, KRT15, ABCG2, JCHAIN, ICAM2, ARHGAP29, CCR2, SRC, TFPI, CYP1B1, CCNE2, RCBTB2, DPYD, GABRP, DPYSL3, OLFML3,
SYNM, CX3CR1, BMI1, CCN2, ESR1, AQP1, SERPINA3, RNASET2, FAM171A1, NKX3-1, PODXL, MSLN, TFAP2C, KLK11, FOLR1, HS2ST1, LCN2, F3, GIMAP4, FCGBP, ACP3, ALDH1A2, NR1D2, MLF1, COL11A1,
CRIP1, YTHDF1, FLNB, SOAT1, CALCRL, ATP2B1, CHST15, IFIT5, SLC34A2, GREB1, CLDN3, ADGRG6, RRAS2, XPO7, RNF144A, FCGR2B, SUB1, BHLHE41, PDGFRL, GIMAP6, SELENOW, HAS2, POLE2, SVIL, CHP1,
IGFBP1, CYRIA, DCXR, PLAAT1, FZD6, HERC5, TSPYL5, MYH10, AFP, SDC1, APOC1, ZNF124, KYNU, CCL20, NELL1, GPRC5B, MDK, RBPMS, NPM3, NEFH, SOSTDC1, PDP1, ELF5, FBP1, TEAD4,
RBL1, VCAN, C1orf115, ETV5, CIB1, CLIC5, ADCY7, SPIN1, ID1, MSMB, DAPK1, RIOX2, ACTA2, LTF, LGALS1, CLGN, SLC35A3, SLC1A1, CTSH, RGS10, GPD1L, MUC4, SEMA4C, STARD7, GNPTAB,
ELK3, PPP1CB, APOBEC3G, DHCR24, SLAMF7, ENC1, OSR2, LST1, LAMC1, TFAM, CD200, CPOX, TEX10, SCN3A, DEFB1, TBC1D9, MED6, PDE4B, ACP5, WFDC2, GSTM3, AKR1C2, GLDC, REST, GANAB,
SHCBP1, NGRN, MACIR, NQO1, CASP8, CNN1, IL10RB, IFT57, SPR, TAB2, THBS2, SLC25A12, EFEMP1, SOCS3, GPR65, CHRDL1, CD38, CRYAB, MARCHF1, RECK, ANPEP, PPP2R3C, IL6ST, NAAA, TMPRSS2,
MZB1, PDGFRA, NID1, CLDN5, PCYOX1, AK4, RBM3, ACAT1, ANOS1, CRISPLD2, COL10A1, PHTF2, PTGER2, CD86, CRYBG1, DLGAP5, RPS4Y1, PRDX1, PDK1, TNFSF10, UFL1, ADO, OGFOD3, BUD23, LRRC8B,
PENK, CFI, GLB1L2, ARRB2, TMEM243, CEP55, PIP5K1B, LEPR, LY86, TMEM14B, AZF1, GIMAP5, SPARC, CMAHP, TKTL1, CISH, IRS1, PRKD1, TTC19, ZSCAN31, NXPE3, ACAA1, ABHD10, VAMP8

Decreased expression (249):
MMP9 BASP1 CHGB MAP7 SELENOP ADM TLCD3A AUTS2 TNC MGLL CXCL8 CST7 TOX BEX3 KRT6A CTSG SIRT3 G0S2 PFKFB3 CST1 KRT6B NUSAP1 ANXA3 NFKBIE GNAS
ELANE ZNF395 GRB7 CCL19 RGS5 SPRR1B BEX1 IL1RN PCLAF MS4A1 CBX5 CXCL10 SPRY2 CRISP3 PAX5 FBN2 GATM CLC DAXX SCD5 SYBU SLC2A1 S100A2 TAP1 ASPH
MTCL1 SERPINB2 S100A9 CPA3 IRS2 CAMP DNAJA3 SDC2 CDKN2A VEGFA CYFIP2 CNTN1 JMJD6 CXCL14 PTCH1 AZU1 PGAM1 HMG20B CUX1 TIMP3 GPI HNRNPA1 CAMK2N1 HILPDA INSM1
ACOT13 COXFA4L2 ZNF281 TBC1D16 IGFBP5 ZMYM2 ROBO1 SPRR3 TYMS TPBG PHLDA1 TGFBI SPRR2B DSG3 BMP2 SERPINB5 ZNF589 SERPINI1 RAD23B SPRR1A MPO TFF3 RNASE1 LIMA1 TPSAB1
LONP2 FGFBP1 MINDY1 ANKRD10 PRDX2 LEF1 PTPRN2 HBD GOT2 CEACAM8 AMPD3 IL17RB DAAM2 PLCB4 BTG1 PAM MEIS1 FOXF1 RNF128 FAM13A PRODH GAL WSB2 KLF9 PCNA
ZMYND8 PRKAR2B CTNNAL1 FIS1 EDN1 MEN1 OLFM1 CA9 CA11 DUSP2 OSBPL10 MMP1 PKM TRAF5 ARID4B RTN2 HIRA CD81 NPTN PGBD5 ELL2 ARHGEF40 HSPA5 C5AR1 PSG5
MICAL3 TCN1 FABP5 SAMD4A ZWINT SLCO4A1 PLEK STX4 TLE1 ENOPH1 SMARCC2 DST TAOK3 MAMLD1 MS4A3 PDZD2 CAMK2B PJA1 BHMT2 STK10 CHD9 GRIA2 STC2 MYL6B MARCKS
DEFA4 BTF3P11 SLC1A3 NEFM ACSL1 PGAP3 CENPE LCK ECM1 CYP4F3 TMEM131L RSRC2 TCL1A SLC15A3 LYST HLA-G CXCL9 SPINK4 PHACTR2 CD63 ANGPTL4 USO1 TFRC PFKP PDGFD
DDX17 TCEAL9 CD83 RXYLT1 PRTN3 ACKR3 TRAF1 S100A14 CSNK1A1 EGR1 H2AZ1 CAVIN3 KLF7 CD36 BCL2L2 PURA ABHD4 CEACAM6 C2CD5 OPHN1 HCP5 FADS3 HLA-F CAPRIN2 PDLIM4
GBA1LP PLIN2 ALDH1L1 SLC38A1 CXCL13 PLVAP PCDH9 ELN TSPYL2 IL1A CAPN15 NES TMCC1 GPR87 PNISR GADD45A MED22 GARS1 RASGRP3 BTBD3 UAP1 FSTL3 KHDRBS3 DMPK
